Organism: Homo sapiens
Source: Enrichr library LINCS L1000 Chem Pert
Set type: genes differentially expressed after treatment with a drug or compound
Resource: https://clue.io/

Up-regulated or higher (101):
ABR, ACKR4, ACTB, ADRA1A, AGRN, AHCYL2, AKR1C3, ALDH7A1, ALDH9A1, ALDOA, ALMS1, APMAP, APOE, ARHGAP28, ARL4C, ARSD, ATP6V0E1, ATXN2L, BATF, BNIP3, BSPRY, C11orf71, C1QA, C1QB, C5,
C6orf62, CA12, CACNA1D, CAPN9, CCDC144A, CCKBR, CCNA1, CCND1, CDC14A, CDC14B, CDC20, CDC42, CHCHD7, CHRDL1, CLEC1B, CNOT3, CNOT8, COL18A1, COL1A1, COPS7B, COPS8, CREG1, CTNNA1, DDX42, DNAH3,
DSG2, ELK1, EML3, ENPP1, EPS8L1, ERG, FBXO9, FOXC2, FUT1, GADD45A, GINS3, GNAI3, GNAQ, GNB5, GOLGA1, GORASP2, IFI44L, IL16, ITGA8, ITPK1, ITSN1, KATNA1, KAZN, MAP3K4, MAPK9,
MELK, NAXD, NOLC1, NPAS1, NPHS1, NPY, NR0B1, NR0B2, NR2F6, NREP, NRG1, PAGR1, PLS1, PNLIPRP2, PPP1R14B, RETREG2, RTN3, SDHAF3, SEC61A2, SNTB2, STK10, STUM, TAF7L, TCP11L1, WWC2,
ZNF586

Down-regulated or lower (71):
- ACSBG1 (acyl-CoA synthetase bubblegum family member 1)
- ACYP2 (acylphosphatase 2)
- ADM (adrenomedullin)
- AGK (acylglycerol kinase)
- AKR1C1 (aldo-keto reductase family 1 member C1)
- ALDH3B1 (aldehyde dehydrogenase 3 family member B1)
- ALX3 (ALX homeobox 3)
- AMACR (alpha-methylacyl-CoA racemase)
- AP3D1 (adaptor related protein complex 3 subunit delta 1)
- ARHGAP25 (Rho GTPase activating protein 25)
- ASMT (acetylserotonin O-methyltransferase)
- ASMTL-AS1 (ASMTL antisense RNA 1)
- ATG12 (autophagy related 12)
- ATP9A (ATPase phospholipid transporting 9A)
- BAHCC1 (BAH domain and coiled-coil containing 1)
- BBIP1 (BBSome interacting protein 1)
- BHLHE40 (basic helix-loop-helix family member e40)
- BPHL (biphenyl hydrolase like)
- CALB2 (calbindin 2)
- CASP6 (caspase 6)
- CCN2 (cellular communication network factor 2)
- CD209 (CD209 molecule)
- CDK10 (cyclin dependent kinase 10)
- CDK5RAP3 (CDK5 regulatory subunit associated protein 3)
- CEP57 (centrosomal protein 57)
- CGGBP1 (CGG triplet repeat binding protein 1)
- CISD1 (CDGSH iron sulfur domain 1)
- CLASP1 (cytoplasmic linker associated protein 1)
- CYP2A7P1 (cytochrome P450 family 2 subfamily A member 7 pseudogene 1)
- CYP3A7 (cytochrome P450 family 3 subfamily A member 7)
- DDX31 (DEAD-box helicase 31)
- DDX3X (DEAD-box helicase 3 X-linked)
- DIAPH1 (diaphanous related formin 1)
- DMAC2L (distal membrane arm assembly component 2 like)
- DOCK9 (dedicator of cytokinesis 9)
- DPYSL3 (dihydropyrimidinase like 3)
- DYRK1B (dual specificity tyrosine phosphorylation regulated kinase 1B)
- ECEL1 (endothelin converting enzyme like 1)
- EIF4A1 (eukaryotic translation initiation factor 4A1)
- ERAP1 (endoplasmic reticulum aminopeptidase 1)
- FAM149B1 (family with sequence similarity 149 member B1)
- FAM153A (family with sequence similarity 153 member A)
- FGA (fibrinogen alpha chain)
- FHL2 (four and a half LIM domains 2)
- GAA (alpha glucosidase)
- GAL (galanin and GMAP prepropeptide)
- HLA-DOA (major histocompatibility complex, class II, DO alpha)
- HRC (histidine rich calcium binding protein)
- HTR3A (5-hydroxytryptamine receptor 3A)
- IFNA14 (interferon alpha 14)
- IL4R (interleukin 4 receptor)
- JMJD6 (jumonji domain containing 6, arginine demethylase and lysine hydroxylase)
- JPT2 (Jupiter microtubule associated homolog 2)
- LINC01565 (long independently transcribed non-coding RNA 1565)
- LPGAT1 (lysophosphatidylglycerol acyltransferase 1)
- MAPKAPK2 (MAPK activated protein kinase 2)
- METRN (meteorin, glial cell differentiation regulator)
- NOSIP (nitric oxide synthase interacting protein)
- PCM1 (pericentriolar material 1)
- POP4 (POP4 ribonuclease P/MRP subunit)
- PTPN1 (protein tyrosine phosphatase non-receptor type 1)
- RAB11FIP2 (RAB11 family interacting protein 2)
- RFX5 (regulatory factor X5)
- RUVBL1 (RuvB like AAA ATPase 1)
- SH3BP5 (SH3 domain binding protein 5)
- TMCO1 (transmembrane and coiled-coil domains 1)
- TMEM258 (transmembrane protein 258)
- TNFRSF21 (TNF receptor superfamily member 21)
- TNFRSF4 (TNF receptor superfamily member 4)
- TP53BP1 (tumor protein p53 binding protein 1)
- ZNF821 (zinc finger protein 821)

Gene set: CPC013 A375 6H-trichostatin a-10.0
